CDKL4 knockdown 96h HA1E
Homo sapiens, Enrichr library L1000 Kinase and GPCR Perturbations

Set type: genes differentially expressed after knockdown, knockout, mutation or overexpression of the named gene
Resource: https://clue.io/

Up-regulated or higher (300):
PPBPP2, CBX8, TNFAIP1, ZNF835, TRIM10, OR2B6, EYA3, MAFK, ULBP1, CELF1, ASIC4, DHX34, CUL7, EAPP, CBX3, PACC1, BCL2, KIR2DL1, TMPRSS6, TUBA3D, SHH, HCAR3, MGAM, ERN2, KLHL35,
ODAD2, H4C1, ZNF471, CD5, PCDHA3, RBMY2FP, NECTIN1, ZNF550, HIPK3, DSTNP2, RUNX1, KRT33B, MAP3K20, TTC12, SMR3A, CFAP46, IKZF1, HMGCL, CARTPT, SP2, PMS2P3, NIPBL, USP2, SPINT3, MCM3AP,
TEX41, THRA, LRP1, MAPK8, PTGS2, KCNMB2, NPY4R, CYP2B6, IFNA21, PCDHGA9, VPS26C, ING4, PRKCE, DLGAP2, TIMP2, SNCAIP, ZNF460, RASAL2, FAIM2, CYP2F1, PYY2, PTGIR, SNF8, RARB, ADAM18,
AP4M1, EDA2R, CCDC87, SP140, ZMYM1, POTEKP, MMP26, LOC390940, HNF1A, DRG2, TUBA3C, ARPIN, MLNR, DUX4L8, IPO8, GFI1, ZNF205-AS1, ANGPT4, WSCD2, STAT5A, FUT2, FAM215A, STXBP2, LOC440792, RPS2P45,
TYMS, DHX32, RBP4, PDE6D, EEF2KMT, OLIG2, CLDN14, TAF2, GPT, ANKRD27, KRI1, ZCCHC2, VPS9D1, NPR3, TAF4B, MYH14, CACNA1B, MEP1B, IFNA7, KCNIP2, NAT8B, PADI1, ZC3H7B, KIAA1654, GAD2,
PRB1, SMAD5-AS1, ZXDB, RIMS2, OR12D3, ADAMTS7, FEM1B, SPAG11A, TBX6, FAM131A, RHOH, TAS2R14, URB1, ADTRP, TSPY1, PEG3, CHRNA3, UBE2D3, CNTRL, NEUROD4, ENTREP2, AMHR2, OR2S2, BMP15, A4GNT,
PLCB2, RSRC2, FETUB, CHRNE, CEND1, CACNB2, IFNA14, ZNF287, ASCL3, RORB, NUP88, VWA8, SKP2, ELAC1, LCOR, VAMP5, MKRN7P, ZNF14, CEACAM3, HNRNPA3, RFX2, KLHL24, STAP2, OLFM1, MTMR10,
OR1G1, BZW1, RGS7, COL4A3, DCAF16, CHEK1, GART, DNAJC6, MAML3, USP29, JAK3, KRTAP1-1, BRS3, BRAF, MRM1, MYO1B, PRKD2, LATS1, RNF17, CLP1, RUNX2, PSG9, PHLDB1, HPSE2, AGGF1,
OPN1SW, SERPINB8, CHGA, PNPLA2, SYT13, PSME4, CACNG5, POM121L2, SLC39A9, KRT19P2, GIPR, BAIAP2L2, CLDN17, NOD1, ASCL1, DOK2, KRT35, TOP3A, EML2, GFM1, TPX2, NOL10, SMOX, GAS2L1, SMG7-AS1,
FBXW10B, GAS7, HBEGF, CYSLTR2, TAAR5, SOX18, ZKSCAN8, RFPL1S, CCNJL, RSL24D1, RIN3, TTLL5, CNR1, HLA-DRB4, CACNA2D1, CHAD, EPOR, HRH2, CHRM4, TOMM20, SIRT3, VPS13C, PCDH12, OR2H1, ANKRD26,
LPL, APOC4, ZNF480, SST, HR44, SLC26A1, TAF9B, FUZ, EXTL1, CASP5, PARP11, HCG9, KHDC4, GIT2, KLHL18, CGGBP1, TANC2, RNASEL, ESRRA, RECQL5, MT3, KHNYN, MYO5A, DLST, APOC3,
MGC2889, ZNF518A, SLC9A1, FARS2, NR4A1, ZNF669, SOX2, KCNAB2, RPGRIP1, NFIC, ZCCHC4, CNOT4, PSG4, MUC1, DIRAS2, QTMAN, SNX15, PIK3C3, PRPF31, DSCR4, CXCR3, HCG4B, LGI2, DHX9, P2RX2

Down-regulated or lower (300):
POLR2E TUSC3 CCSER2 FNDC8 ATXN7L1 TPI1 RFPL2 SARS2 LCAT TAS2R10 CYP51A1 PDC YBX3 WDR59 PBOV1 TP53BP1 GPATCH1 HMGXB3 RNPEPL1 ARL15 FGF3 GNAT1 CRTAM CLSTN3 UNC93A
RNF2 C10orf88 AKAP4 VPREB1 COQ8B CNGB3 KIF24 FBXO42 ELOA2 HGD ENPP1 CPNE6 RPS6 CMA1 MDC1 TRBC2 SMIM7 ERG ZNF430 AOC2 SCNN1D CFAP68 CHST12 PHLPP2 MTA1
TNKS FBXL8 MTOR ANKS1B UIMC1 CNGB1 GTF2A2 PIWIL1 TUBD1 E2F5 CUL2 ERC1 REX1BD MED21 NPHP1 LPA SPINT1 YARS2 PODXL2 CDC14B KDM4C RFPL1 PLEKHH3 SPAG7 FABP2
GRIP1 CRBN SLC35E1 ZNF771 TJP2 GPN2 MKS1 RHEB PRKN GRTP1 TIMELESS ANPEP APMAP MUC3B NOX5 PPP2R5B BTN2A2 SMAD7 F10 CCDC40 DLG4 CHUK GAMT C13ORF41 ZFR2
HCFC1R1 RAB1B JPH2 NCKAP1 PARD6B COQ7 PEF1 EIF5A2 EPHA7 ENDOG SURF2 ZBP1 SIM1 APOBEC3C UBAP1 IFNA8 ZNF484 TCF3 SLC5A4 MPP1 SLC22A4 GLA TMEM121 TRBV10-2 NDUFAF7
TNP1 KCNH1 IL3 OTULINL TIGD6 HLA-E LOC729799 MUSK FDPS IFNA6 SSTR1 STUB1 SUPT7L INSL6 HMGA1 CTF1 FRS3 PHTF1 ADAM10 LTN1 IGF1R PRM1 DPF2 ASPA B2M
VENTXP1 KAT8 CRY2 ABITRAM CHRNB3 CACNG1 GALNT11 SLC6A12 MNX1 TMC7 CKAP4 RRS1 LBR TSPAN4 RAB3GAP1 MRPL28 MCM3 PYGO1 SCN5A DHX58 ASMT H1-6 PTTG1 BTC PPIB
PMS2P4 LORICRIN POLR3F EDIL3 WNT1 TRAC RGS17 ERP44 CASKIN2 PNISR POU4F3 RNF123 CPLX2 NDUFS7 TSKS KRTAP9-9 MSH4 OR12D2 LRCH3 NPAS1 PIN1P1 CLCN1 KRT8P12 MED7 HIF1AN
IGFBP7 TRAV8-3 TUBA1A BTAF1 GABRA6 KRTAP1-3 VSX1 PRDM16 AMIGO2 TEX30 CENPO CERS2 SMARCD3 MLXIPL FOXD3 WNT10B TSR1 PAFAH1B2 CD96 ZIC4 ELOVL2 PRPS1L1 CRX TES TAOK2
ZNF23 CERT1 GDNF DZIP3 SLC66A1 GOLGA1 SHANK2 HIP1R INTS6 SYCE1L NRF1 FBXO24 FGF18 TIMM50 CRACDL PYGM PGK2 CEP350 RXFP3 CDC20 RAX PPY2P EFCAB6 DLL3 AKAP5
ANAPC5 VCAN FAT1 MTMR7 GBP1 OSBPL2 MYBPC2 SLC25A42 PAPOLB FKBP6 TOM1L1 RPL36A CEMIP2 BMP8B GNGT1 TRIM33 EXOSC10 MT1X RBMXL2 UGT2B4 EMSY HADHB GPR32 TNIP3 SPATA2
FKBP15 ADPGK PIK3C2G H2BC3 B9D1 SBF1 LOC100131298 HCRT UBE2C PSMB8 KCNC2 IGHV5-78 ZNF180 POU6F1 PEX14 ELOVL1 PRM2 MTHFSD ABHD8 TLL1 VEGFC LOC1720 CDCA3 MFAP5 SSR1
